Organism: Homo sapiens
Source: CM4AI KOLF21J CRISPRi Gene Perturbation Atlas, Harmonizome

Up-regulated genes (222):
INHBB, ITGB6, S100A6, TMEM271, HTD2, PRPF19, SLCO2B1, KCNJ1, ERMN, LYL1, LRRC74B, SLC9C1, SAMD5, TERF1, B3GNT8, STAP1, KPNA1, GOLIM4, SYT15, RALBP1, RCOR3, RSPH4A, SLX1B, DNAAF1, DUT,
CFAP107, ECHS1, HOGA1, LRRN4, TMCO2, BMP3, OTC, CEP104, RNASE10, H2BW1, ADRA1B, LCMT1, POC1A, PCARE, RNF133, DRD2, ARL13A, SELL, ZNRD2, BTG4, RTL9, SMIM22, PDILT, CDCP2, RBBP8NL,
SPMIP1, DUSP16, DRC1, TFR2, CD209, APRT, WNT5A, CDH19, REP15, NUTM2B, UPK3B, HSP90AB1, MAPKAPK3, PABPC1L2B, ZFP62, ANGPTL8, KCNA2, NKX6-3, SUPT20HL2, SLC25A42, FAM135B, GJB4, RPL12, C9orf152, DIRAS2,
GALR3, CLEC5A, LHX6, CXCR6, AGBL4, PTPA, EIF2B4, ALLC, PLEKHF1, MED12L, HNRNPUL2, H1-6, RDM1, SMIM10L2B, CIB4, MC5R, RAD18, EMSY, MUC16, LRIT3, CACNG3, KIAA1755, IL5, CCDC196, KCNN4,
P2RX1, TCP11X2, TEX38, GPR52, FLVCR2, RNASE9, ZNF517, MYEOV, MINDY4B, TRPC4AP, RIPK3, LRRC25, UBE2NL, LTC4S, CD274, VSTM5, CNTNAP4, MUTYH, FAM240A, TSPAN1, KLHDC4, CABCOCO1, MLC1, CENATAC, H2AC1,
GNG13, PDCD1, PPP1R27, CPA5, NR4A3, TRAPPC6A, MAD2L2, TSGA10IP, ARMS2, PDC, GJB3, UBL4B, PSCA, OOSP1, SP140L, GABARAPL2, NPC1L1, PSMD5, MFAP1, CREB3L3, DYNC1LI2, INSYN2A, CIAO2B, SBSN, C11orf91,
TPTE, CD8A, ZNF329, SLC22A7, LMX1A, PNPLA1, RHBDF1, BMP5, ZEB1, SLITRK1, C10orf67, ATP5IF1, BLNK, FAIM2, HDC, IRX1, TBC1D3I, PSMD3, GPR85, LAX1, ATOH7, RND2, COXFA4L3, IGSF1, SEMA3E,
SNRPF, PAG1, SIM2, CCL5, CCR7, CLEC1B, LIMD2, KCNE4, SLC7A4, CBLN3, GRPEL2, OR52H1, NAA11, C1orf141, TAFA2, PLXNB3, CTNNBL1, SCN2B, TBC1D3L, ST8SIA2, DENND10, KRT20, ADAT3, ALKBH6, PTGER3,
PECAM1, AHSG, CNTNAP3C, RNASE13, TMIE, YIPF3, PDK4, DYNAP, UMOD, GDNF, DLK2, SIL1, ALKBH7, CXCR4, SNX9, GALNT5, OR9Q1, PDE1B, SLC6A19, ESPL1, TTR, ZNF71

Silenced gene: F11R
